Gene list: Microglia (Type 1) Gene Module From Human Brain PMID20616000
Species: Mus musculus
Database: Enrichr library HDSigDB Mouse 2021
Study: PMID:20616000
Set type: gene signatures collected for Huntington's disease research
Resource: https://www.hdinhd.org/

Genes (106):
- Blnk (B cell linker)
- Tgfbr2 (transforming growth factor, beta receptor II)
- Casp1 (caspase 1)
- Irf8 (interferon regulatory factor 8)
- Plac8 (placenta-specific 8)
- Vamp8 (vesicle-associated membrane protein 8)
- Sla (src-like adaptor)
- Stab1 (stabilin 1)
- Lst1 (leukocyte specific transcript 1)
- Cx3cr1 (C-X3-C motif chemokine receptor 1)
- Creg1 (cellular repressor of E1A-stimulated genes 1)
- Myo1f (myosin IF)
- Slco2b1 (solute carrier organic anion transporter family, member 2b1)
- Tgfb1 (transforming growth factor, beta 1)
- Nmi (N-myc (and STAT) interactor)
- Lair1 (leukocyte-associated Ig-like receptor 1)
- Vsig4 (V-set and immunoglobulin domain containing 4)
- Cpvl (carboxypeptidase, vitellogenic-like)
- Cyba (cytochrome b-245, alpha polypeptide)
- Ybx1 (Y box protein 1)
- Cd300a (CD300A molecule)
- Emp3 (epithelial membrane protein 3)
- C1qa (complement component 1, q subcomponent, alpha polypeptide)
- Lpar6 (lysophosphatidic acid receptor 6)
- Ctss (cathepsin S)
- S100a9 (S100 calcium binding protein A9 (calgranulin B))
- Slc2a5 (solute carrier family 2 (facilitated glucose transporter), member 5)
- Hmox1 (heme oxygenase 1)
- Apoc2l (apolipoprotein C2 like)
- Arhgdib (Rho, GDP dissociation inhibitor beta)
- Rgs10 (regulator of G-protein signalling 10)
- Dse (dermatan sulfate epimerase)
- Lhfpl2 (lipoma HMGIC fusion partner-like 2)
- Selplg (selectin, platelet (p-selectin) ligand)
- Ccr1 (C-C motif chemokine receptor 1)
- Tspo (translocator protein)
- A2m (alpha-2-macroglobulin)
- Plbd1 (phospholipase B domain containing 1)
- Apoc1 (apolipoprotein C-I)
- Adora3 (adenosine A3 receptor)
- Zmynd10 (zinc finger, MYND domain containing 10)
- Rhbdf2 (rhomboid 5 homolog 2)
- Sqor (sulfide quinone oxidoreductase)
- Ms4a4a (membrane-spanning 4-domains, subfamily A, member 4A)
- St6gal1 (beta galactoside alpha 2,6 sialyltransferase 1)
- Bnip2 (BCL2/adenovirus E1B interacting protein 2)
- Gpx1 (glutathione peroxidase 1)
- Itgb2l (integrin beta 2-like)
- Hck (Hck proto-oncogene, Src family tyrosine kinase)
- Cd14 (CD14 antigen)
- Inpp5d (inositol polyphosphate-5-phosphatase D)
- Rac2 (Rac family small GTPase 2)
- Lyn (Lyn proto-oncogene, Src family tyrosine kinase)
- Tpt1 (tumor protein, translationally-controlled 1)
- Mfsd1 (major facilitator superfamily domain containing 1)
- Fpr1 (formyl peptide receptor 1)
- Cd53 (CD53 antigen)
- Olfml3 (olfactomedin-like 3)
- Rtraf (RNA transcription, translation and transport factor)
- Olr1 (oxidized low density lipoprotein (lectin-like) receptor 1)
- Lyve1 (lymphatic vessel endothelial hyaluronan receptor 1)
- Fcgbpl1 (Fc fragment of IgG binding protein like 1)
- Ptprc (protein tyrosine phosphatase receptor type C)
- Evi2 (ecotropic viral integration site 2)
- Aif1 (allograft inflammatory factor 1)
- Tyrobp (TYRO protein tyrosine kinase binding protein)
- Scin (scinderin)
- S100a6 (S100 calcium binding protein A6 (calcyclin))
- Cyfip1 (cytoplasmic FMR1 interacting protein 1)
- Ptgs1 (prostaglandin-endoperoxide synthase 1)
- Capg (capping actin protein, gelsolin like)
- Prdx4 (peroxiredoxin 4)
- Cd74 (CD74 antigen (invariant polypeptide of major histocompatibility complex, class II antigen-associated))
- Csf1r (colony stimulating factor 1 receptor)
- Samsn1 (SAM domain, SH3 domain and nuclear localization signals, 1)
- Was (Wiskott-Aldrich syndrome)
- Lap3 (leucine aminopeptidase 3)
- Alox5ap (arachidonate 5-lipoxygenase activating protein)
- C1qb (complement component 1, q subcomponent, beta polypeptide)
- Slc7a7 (solute carrier family 7 (cationic amino acid transporter, y+ system), member 7)
- Grn (granulin)
- Gypc (glycophorin C)
- Cd163 (CD163 antigen)
- Hk2 (hexokinase 2)
- Hcls1 (hematopoietic cell specific Lyn substrate 1)
- Man2b1 (mannosidase 2, alpha B1)
- Fcgr2b (Fc receptor, IgG, low affinity IIb)
- Laptm5 (lysosomal-associated protein transmembrane 5)
- C3ar1 (complement component 3a receptor 1)
- Pfn1 (profilin 1)
- Cd300c (CD300C molecule)
- Ucp2 (uncoupling protein 2 (mitochondrial, proton carrier))
- Tlr7 (toll-like receptor 7)
- Lcp1 (lymphocyte cytosolic protein 1)
- S100a11 (S100 calcium binding protein A11)
- Dcxr (dicarbonyl L-xylulose reductase)
- Ifi30 (interferon gamma inducible protein 30)
- Fcer1g (Fc receptor, IgE, high affinity I, gamma polypeptide)
- Atraid (all-trans retinoic acid induced differentiation factor)
- S100a8 (S100 calcium binding protein A8 (calgranulin A))
- Elf4 (E74 like ETS transcription factor 4)
- Ly96 (lymphocyte antigen 96)
- Ly86 (lymphocyte antigen 86)
- Abcc4 (ATP-binding cassette, sub-family C member 4)
- Tgfbi (transforming growth factor, beta induced)
- B2m (beta-2 microglobulin)
